Gene set: EOMES KO MOUSE GSE43387 CREEDSID GENE 2147
Species: Mus musculus
Database: Enrichr library TF Perturbations Followed by Expression
Study: GSE43387
Set type: genes differentially expressed after knockdown, knockout, mutation or overexpression of the named gene
Resource: http://www.ncbi.nlm.nih.gov/geo/

Up-regulated or higher (253):
Otud7a, Vav2, Calml3, Iqcj, Chrnb4, Adamtsl3, Hspa4l, Hdac9, Adamts1, Dcc, Bhlhe22, Lonrf1, Gabra2, Clu, St6galnac5, Ttc39c, Angpt1, Htra1, Slfn5, Ttr, Crym, Igsf21, Pdzrn3, Synpr, Nrp1,
Slc26a7, Bcan, Mr1, Slc1a1, Nrp2, Nefm, Lhx9, Serpina6, Ebf1, Cripto, Chrm3, Gadd45a, Unc5c, Mast1, Igsf8, Pde1a, Prelp, Nhlh1, Slc1a2, Slc6a13, Mfap4, Kcnj8, Nek11, Fam114a2, Mir379,
Acer3, Ncam2, Thrb, Pard3, Ankrd34c, Gabra4, Gdpd5, Sptssb, Eml5, Vcam1, Mir490, Prox1, Fut9, Pnma8b, Ubd, Isx, Lmcd1, Mims2, Acot9, Tacr3, Stmn2, Plk3, Lrrc9, Capns2, Tll1,
Plxnb2, Nr4a3, Bicd1, Cntn1, Cadm3, Csmd1, Sv2b, Crim1, Atp2b3, Afp, Adgrv1, Cbln2, Gstm2, Gsap, Adipoq, Cpne4, Prune2, Zfpm2, Map3k13, Grik2, Ak4, Mical2, Hoxb8, Mir218-1, Chodl,
Fstl5, Acvr1c, Kcnd2, Zic1, Uncx, Adcyap1, Galnt18, Klf7, Ddx3y, Mir377, Olig3, Sgcd, Efr3b, Lbr, Snord1b, Mir495, Alb, Lima1, Capn11, Stac2, Zbtb20, Ccl19, Nrxn1, Mmd2, Arhgdig,
Ranbp3l, Crabp2, Mir410, Mir381, Cacna1c, Cxxc5, Onecut2, Nap1l2, Pak3, Myl1, Lrrc38, Gpd1, Cfh, Cmbl, Slc41a2, Rspo2, Csrp1, Cacna1b, Galnt14, Dusp26, Npy1r, Thsd7a, Myo6, Ror1, Kctd4,
Cacna2d3, Hpx, Akap6, Mir136, Ebf3, Adam12, Hcn1, Kcnb2, Prl, Ackr1, Cckar, Rgs7bp, Chrna7, Dgkb, Aknad1, Leng1, Mir421, Slc4a10, Nol4, Snap91, Met, Kdm5d, Cdh23, Grin2d, Ift70b,
Insm1, Mir568, Mab21l1, Meg3, Rgs8, Gtf3c2, St18, Iqcg, Nhlh2, Esrrg, Hey2, Gria4, Glra2, Asic1, Aldh1a2, Nr0b1, Dach1, Gadd45g, Nxph4, Plxnc1, Map7d2, Cdhr1, Inka2, Htr3a, Uty,
Nrip3, Gabrb1, Dnajc15, Pde1c, Alkal1, Tnc, Nkain2, Pcdh15, Kctd16, Mfge8, Slit2, Nek6, Nefl, Tle1, Rgmb, Scn2a, Ahcyl2, Epha6, Pde7b, Cacna2d1, Dtna, Snora19, Vat1, Tcfl5, Marchf1,
Gng8, Ccdc80, Edil3, Flrt3, Dusp4, Sphkap, Plppr1, Galntl6, Chrna5, Rnasel, Vav3, Stxbp5l, Rbp4, Snhg11, Map6, Th, Peg10, Nyap2, Ebf2, Chrna3, Crabp1, Pon3, Kcnh7, Lurap1l, Lmo2,
Maml3, Impact, Endod1

Down-regulated or lower (211):
Cxcl12, Epha3, Gria3, Slc44a5, Icos, Trpc3, Cdh13, Hamp, Syt6, Robo2, Satb2, Slc14a1, Plk2, Stxbp2, Slc17a7, Twist1, Nos1, Sp6, Ndst3, Cacna1h, Sp140, Vpreb1a, Nxph1, Frrs1l, Cnnm1,
Rpp25, Cxcl14, Dlx1, Actc1, Rgs6, Cap2, Krt5, Krt1, Cck, Cblb, Mpped1, Erbb4, Cemip, Disp3, Dlx2, Ibsp, Lrrtm4, Fut4, Gad2, Sh3bgrl2, Serpinb5, Sik2, Slc30a10, Rspo3, Mir137,
Enc1, Dusp14, Kif26b, Hhip, Kcng1, Fat3, Ndrg1, Triml2, Pcdhb7, Pcdhb10, Osbpl6, 1700020L13Rik, Clec5a, Tmem108, Mgat5b, Pcdhb12, Ppil6, Mef2c, Tmem177, Tox, Ppp2r1b, Necab3, Bcl11b, Plekhf2, Ttc28,
Lpl, Sorl1, Ccdc54, Smarcd3, Tenm4, Amot, Sstr2, Kcnh5, Sntn, Sox5, Acta2, Hoxd8, Nav2, Igsf10, Rab33a, Lratd1, Apoc4, Krtdap, MSL3P1, Sorbs2, Fbxl8, Pcdhb5, Cwc22, Lrrc7, Dsc3,
Krt10, Ptpn4, Rab3c, Cdc42ep3, Lrrtm3, Slc15a2, Hpca, Gnal, Chl1, Grik3, Fhod3, Kit, Plxna4, Bend5, Ppp2r2b, Hmga2, Dmrta1, Ldb2, Itprid1, Drd5, Hs3st1, Dlx5, Pcdh9, Bend6, Cdh8,
Penk, Adamts17, Asb18, Kcnc2, Kcnn2, Eomes, Hs6st2, Nsg2, Ptprd, Grin2b, Ceacam1, H2ac4, Ppif, Ccl3, Lrrn3, Neb, Angptl1, Unc5d, Ntm, Sesn1, Pcdhb9, Pcdh20, Emx1, Rbfox1, Nms,
Cdk6, Tmtc1, Mc4r, Mgll, Itgb3bp, Mmp17, Frem2, Tmem50b, Mn1, Gas7, Aspn, Trim9, Ttc7, Dpy19l1, Pou3f2, Galnt17, Apcdd1, Cntn2, Shb, Rpn2, Pde4b, Cyria, Gpr171, Lypd6, Kcna1,
Pcdhb3, Epha7, Nfe2l3, Serpina11, Proz, Krt14, Rapgefl1, Mir708, Cabp1, Pbx3, Camkv, Xist, Scg2, Gpr176, Tmem207, Bcl6, Camk4, Tbr1, Syt1, Fgf18, Perp, Etv1, Panx3, Mmp16, Mir34a,
Map2k6, Wnt7b, Sst, Prex1, Ifngr2, Kcnq3, Camk1g, Clmp, Them5, Adamts3, Rbm24
